Organism: Homo sapiens
Source: Harmonizome dataset LINCS L1000 CMAP Chemical Perturbation Consensus Signatures
Set type: small molecule perturbation
Association: gene-small molecule associations by differential expression of gene following small molecule perturbation
Measurement: gene expression by L1000 assay

Increased expression (231):
RPL12, TSPAN32, APLP2, ANAPC1, COPS8, GABPB1, FEZ1, SDHB, NDUFS1, GHRH, PRKY, BMP7, PFDN2, NUTF2, USP39, RPL18, PTENP1, BCAS4, CDT1, CARS2, OTUB2, ARFIP2, P2RY10, FAU, LOC202181,
RAB5IF, CCT3, RAD51C, NTF3, RPL5, USP9Y, PON3, PGC, RIDA, NDUFV2, SERHL2, MGAT5, ART1, TEDC2, BECN1, H2AC14, STT3A, NCBP1, KCNA2, UTY, BICDL1, TRAK2, NPM3, RPL29, ILF2,
DLX4, MAGOH, IL2, IFNA10, COX8A, TIMM22, LAMTOR2, PSMA1, PARD6B, EDF1, PARP11, UCP1, IKZF3, SMU1, DPM1, NME1, LINC00472, DDX3Y, PDE6G, ABCB8, POP1, SELL, CCT5, GTF3C3, BZW1,
NRGN, PRDX6, NDC1, IRF8, IL3, PDZK1, SSBP1, CDC123, GRIA1, TSPAN3, DISC1, ATP5MC3, NEK3, UTP6, EXOSC8, ATP5PD, TACR3, PSMA7, NDUFA10, SYMPK, ZXDB, HNRNPC, OR12D2, KDELR1, GDF9,
SP100, IFNB1, OR7C1, CUL1, C11orf21, POP4, RPS20, IFNA17, SRSF1, H2AC13, RAC3, TNFSF8, KRCC1, SMARCC1, SPINK5, SLC5A7, ZFY, EIF2S2, DKK2, EHMT1, CA2, SLC2A4RG, HSPE1, SEMA4F, POLR3K,
STK16, SOCS2, RAB3D, DCTD, SLC25A15, DAP3, TXNL4A, IL4, ZNF365, URI1, RNF114, TMEM156, MTX2, HTR3B, LY86, SERTAD2, EIF1AY, RXFP3, HMGN1, EIF5A, RFC3, NEDD8, NCR2, NTSR2, ELK1,
DLGAP2, TTLL4, TRHR, EI24, ITPRID2, SS18L2, COQ6, NFE2L3, NDUFS8, PON1, EDA2R, SIM2, ESD, PPP6C, LINC03124, PSMA2, GNG5, SRSF7, KRTAP2-4, RPL26L1, OASL, GABRG3, CD37, BMPR2, SLC25A23,
SRSF10, MOCS3, FUT7, TPGS2, CCNK, PSMD1, CST6, CDC6, CHRNB3, RAD52, ADRB3, MAS1, AMZ2, OR1F2P, DRD5, GPR87, RAC2, POLA2, SERPINB2, RPL28, PSMB5, SPCS1, BTF3, FAT4, CPAP,
S100A4, ABCD3, LENEP, TRAF4, GEMIN2, TAF12, TIMM23, H3C1, BZW2, POLR2K, LRRC42, PRRG3, MRPS28, GNA14, NDUFAF5, JPT2, DDX60, PPP1R14B, RGS10, TEX12, VWA7, SNRNP40, PEA15, IFNA4, ATAD5,
MRPL11, MTNR1B, PCID2, NKX2-5, EEF1B2, HBS1L

Decreased expression (195):
ANGPTL2, TRIB2, LDLRAD4, PPP1R11, KHDRBS3, MAN2A2, CERK, WDR45, AGL, SPSB1, PELI2, VPS13C, FAM13A, RYBP, MMP12, CDK19, ARG2, LHPP, MOCS1, SPATA6, INSR, TBC1D15, GRAMD4, EPB41L3, FOXO3,
PHF1, SOBP, PPFIBP2, JUND, JADE3, GARRE1, MID1, DUSP22, TTC28, DENND5B, CBX7, APC, TLE1, DNM1L, PRPSAP2, RRAGC, LRRC32, GLG1, AHI1, INPP5K, OFD1, RNPS1, SLC10A3, DPP8, KAT6B,
KIAA0319L, TRIOBP, TP53BP1, KIF16B, WDR59, TWF1, JUP, CHD9, SPSB3, SCO2, TBX3, MINK1, CASP9, FAM50B, SCN3A, PRSS16, ALG13, APPBP2, PABPC4, VGLL4, TBL1X, LYRM1, TCF7, OLFM4, SPRED2,
TNMD, ANK2, ENTPD4, RIPK1, ZEB1, CHN2, RHOQ, KCTD3, KLF7, CRISPLD2, WDFY3, NAA60, IDS, DACT1, CREBL2, ADD3, ZBTB10, TRIM24, TTBK2, MYCL, PER2, STS, CHFR, GOLGA8A, DNAJB2,
GAREM1, CCSER2, SPAST, CENPE, MAGEA11, ZNF423, POLR2A, GALNT1, FAIM, OS9, MT1G, SALL1, CSNK1E, PLEKHA5, KRAS, MMUT, MNT, CLDN5, GULP1, DUSP5, RPAP3, NDN, TXLNA, TRIT1, IGFBP5,
ZMIZ1, RNF5, RALGDS, PITX2, LGR4, CRYBG3, ATG101, INPP4A, RBPJ, PRR5, CD247, BCL3, NID2, BTN3A1, PIAS4, TNIP2, ABHD2, ITSN2, ECHDC2, SPAG7, CYRIA, GNA11, DALRD3, CEP63, ADM,
RRAGD, USP32P2, PAEP, PLA2G6, GOLGB1, PEX14, SOX2, CCHCR1, FXR1, ABHD14A, EDNRB, CRTC3, REG1B, SLC38A10, PLEKHM1, FBXO21, TXK, MYLK, UBQLN2, APEX2, MTCH1, PLPP3, HCK, MTM1, FBXO7,
DAAM1, SIRT1, IL7R, CLCN3, GCAT, ELAVL4, VASH1, SPOCK1, DEFA5, ZSCAN18, WBP11, ADD1, PROX1, TRIM29, TTLL7, TMX4, BAG5, HES1, SLC46A3, RUNX1

Gene set: BRD-K57786028
